Gene list: monorden-5947
Species: Homo sapiens
Database: Enrichr library Old CMAP
Set type: genes differentially expressed after treatment with a drug or compound
Resource: http://www.broadinstitute.org/cmap/

Up-regulated or higher (100):
ADCY7 AFF4 AKR1C1 ALPK1 ANGEL2 APOL2 ARTN B3GALT4 BDKRB2 BST2 BTN2A2 CACNA1D CDC42 CDC42BPA CDH2 CEP72 CLCA1 CLCF1 CLCN6 COMT CRYBG2 CSRP2 DDR1-DT DENND3 DHRS12
DIAPH2 EDRF1 EGFR EVA1B FAM204A FBXL2 FCAR FCMR FGFR4 GNG4 GNRH2 GSTT4 HFE HMOX1 HNMT HSPA6 HSPH1 IFI27 IGFBP3 ING1 ING4 ITIH2 KCNJ5 LILRA6 LILRB2
LIN7B LOC100287008 LOC100288387 LTBP4 MAPK8IP3 MARK4 MMP17 MTCL2 MUC5AC MVB12B MYL6 MYOZ3 NCAPH2 NDUFAF5 NFKBIB NOL10 NPR3 NR4A2 NRG2 NT5M P4HA2 PBXIP1 POLR2J4 POU2F3 RAB2A
RFPL1S RFPL2 RIMS2 RNASEL RNF43 SEMA4G SH3BGR SLC15A1 SLC25A16 SLC7A11 SMAD1 SPACA9 SPSB3 SPTB SRPX2 STX1A STYK1 TENT5C TGM2 TH TRMT9B VAC14 VGF VPS9D1 ZNF235

Down-regulated or lower (100):
- ANKRD13C-DT (ANKRD13C divergent transcript)
- APBB3 (amyloid beta precursor protein binding family B member 3)
- APLP1 (amyloid beta precursor like protein 1)
- ARHGEF26 (Rho guanine nucleotide exchange factor 26)
- ATP10D (ATPase phospholipid transporting 10D (putative))
- BCL9 (BCL9 transcription coactivator)
- BCO1 (beta-carotene oxygenase 1)
- BRIP1 (BRCA1 interacting DNA helicase 1)
- BTBD2 (BTB domain containing 2)
- C19orf73 (chromosome 19 open reading frame 73)
- C1orf56 (chromosome 1 open reading frame 56)
- CBX4 (chromobox 4)
- CCDC121 (coiled-coil domain containing 121)
- CD83 (CD83 molecule)
- CDADC1 (cytidine and dCMP deaminase domain containing 1)
- CDC42EP1 (CDC42 effector protein 1)
- CDCP1 (CUB domain containing protein 1)
- CDH10 (cadherin 10)
- CDK3 (cyclin dependent kinase 3)
- CEND1 (cell cycle exit and neuronal differentiation 1)
- CHST10 (carbohydrate sulfotransferase 10)
- CRYBB2P1 (crystallin beta B2 pseudogene 1)
- CUZD1 (CUB and zona pellucida like domains 1)
- CYBA (cytochrome b-245 alpha chain)
- CYP1A1 (cytochrome P450 family 1 subfamily A member 1)
- DDA1 (DET1 and DDB1 associated 1)
- DDX31 (DEAD-box helicase 31)
- EHMT1 (euchromatic histone lysine methyltransferase 1)
- ELSPBP1 (epididymal sperm binding protein 1)
- ETV6 (ETS variant transcription factor 6)
- GATC (glutamyl-tRNA amidotransferase subunit C)
- GCKR (glucokinase regulator)
- GEMIN7 (gem nuclear organelle associated protein 7)
- GNA13 (G protein subunit alpha 13)
- H2AC14 (H2A clustered histone 14)
- H2AC15 (H2A clustered histone 15)
- H2AC18 (H2A clustered histone 18)
- HOXB2 (homeobox B2)
- HP (haptoglobin)
- IFNAR1 (interferon alpha and beta receptor subunit 1)
- INCENP (inner centromere protein)
- IPO8 (importin 8)
- JAM3 (junctional adhesion molecule 3)
- JMJD4 (jumonji domain containing 4)
- KLHL29 (kelch like family member 29)
- KMT5A (lysine methyltransferase 5A)
- LGALS3BP (galectin 3 binding protein)
- LGALS4 (galectin 4)
- LOC100134713
- LOC100288941
- LOC100291860
- LOC100292959
- LONRF3 (LON peptidase N-terminal domain and ring finger 3)
- LSM14B (LSM family member 14B)
- MBTD1 (mbt domain containing 1)
- MRM1 (mitochondrial rRNA methyltransferase 1)
- MRPL41 (mitochondrial ribosomal protein L41)
- MYO15A (myosin XVA)
- NIPAL2 (NIPA like domain containing 2)
- NPIPB3 (nuclear pore complex interacting protein family member B3)
- NRSN2 (neurensin 2)
- ONECUT2 (one cut homeobox 2)
- PDE8B (phosphodiesterase 8B)
- PDK1 (pyruvate dehydrogenase kinase 1)
- PIGQ (phosphatidylinositol glycan anchor biosynthesis class Q)
- PLCH2 (phospholipase C eta 2)
- PLEKHG6 (pleckstrin homology and RhoGEF domain containing G6)
- PLXNB3 (plexin B3)
- POLM (DNA polymerase mu)
- POM121L2 (POM121 transmembrane nucleoporin like 2)
- POU3F2 (POU class 3 homeobox 2)
- RAB3A (RAB3A, member RAS oncogene family)
- RPL23AP32 (ribosomal protein L23a pseudogene 32)
- SALL1 (spalt like transcription factor 1)
- SCG5 (secretogranin V)
- SCYL2 (SCY1 like pseudokinase 2)
- SFT2D2 (SFT2 domain containing 2)
- SHPK (sedoheptulokinase)
- SIX1 (SIX homeobox 1)
- SIX3 (SIX homeobox 3)
- SKAP1 (src kinase associated phosphoprotein 1)
- SLC25A23 (solute carrier family 25 member 23)
- SNX15 (sorting nexin 15)
- SPINK2 (serine peptidase inhibitor Kazal type 2)
- SULT4A1 (sulfotransferase family 4A member 1)
- SYTL2 (synaptotagmin like 2)
- TET3 (tet methylcytosine dioxygenase 3)
- TMCC2 (transmembrane and coiled-coil domain family 2)
- TRIM25 (tripartite motif containing 25)
- TRMT2A (tRNA methyltransferase 2A)
- TRPM2 (transient receptor potential cation channel subfamily M member 2)
- TSNAXIP1 (translin associated factor X interacting protein 1)
- TSPAN1 (tetraspanin 1)
- TUBA3C (tubulin alpha 3c)
- URB2 (URB2 ribosome biogenesis homolog)
- USP27X (ubiquitin specific peptidase 27 X-linked)
- VEGFB (vascular endothelial growth factor B)
- YIPF5 (Yip1 domain family member 5)
- ZBTB6 (zinc finger and BTB domain containing 6)
- ZW10 (zw10 kinetochore protein)
